Organism: Mus musculus
Source: Enrichr library SysMyo Muscle Gene Sets
Set type: genes differentially expressed in disease samples or models against controls
Resource: http://sys-myo.rhcloud.com/

Up-regulated or higher (135):
- Me2 (malic enzyme 2, NAD(+)-dependent, mitochondrial)
- Eci2 (enoyl-Coenzyme A delta isomerase 2)
- Bche (butyrylcholinesterase)
- Dhrs11 (dehydrogenase/reductase 11)
- Cry2 (cryptochrome circadian regulator 2)
- Actn2 (actinin alpha 2)
- Sik3 (SIK family kinase 3)
- Tlcd2 (TLC domain containing 2)
- Haus1 (HAUS augmin-like complex, subunit 1)
- Hcfc1r1 (host cell factor C1 regulator 1 (XPO1-dependent))
- Gm30173 (predicted gene, 30173)
- Tfcp2l1 (transcription factor CP2-like 1)
- Proscos (proline synthetase co-transcribed, opposite strand)
- Lgals3 (lectin, galactose binding, soluble 3)
- Asrgl1 (asparaginase like 1)
- Rtraf-ps (RNA transcription, translation and transport factor, pseudogene)
- Pnpla2 (patatin-like phospholipase domain containing 2)
- Cptp (ceramide-1-phosphate transfer protein)
- Mylip (myosin regulatory light chain interacting protein)
- Mt1 (metallothionein 1)
- Gdpd1 (glycerophosphodiester phosphodiesterase domain containing 1)
- Dhps (deoxyhypusine synthase)
- Tmem52 (transmembrane protein 52)
- Ppm1k (protein phosphatase 1K (PP2C domain containing))
- A330094K24Rik (RIKEN cDNA A330094K24 gene)
- Rsph10b (radial spoke head 10 homolog B (Chlamydomonas))
- 2810001G20Rik (RIKEN cDNA 2810001G20 gene)
- Lamp2 (lysosomal-associated membrane protein 2)
- Smyd2 (SET and MYND domain containing 2)
- Prxl2a (peroxiredoxin like 2A)
- Afap1l1 (actin filament associated protein 1-like 1)
- Tango2 (transport and golgi organization 2)
- Acadl (acyl-Coenzyme A dehydrogenase, long-chain)
- Rps9 (ribosomal protein S9)
- Hspb3 (heat shock protein family B (small) member 3)
- Ctnnbip1 (catenin beta interacting protein 1)
- Mettl21a (methyltransferase 21A, HSPA lysine)
- Gabrr2 (gamma-aminobutyric acid type A receptor subunit rho 2)
- Eef1b2 (eukaryotic translation elongation factor 1 beta 2)
- Fbp2 (fructose bisphosphatase 2)
- Rbmx (RNA binding motif protein, X chromosome)
- Gm15635
- A930003A15Rik (RIKEN cDNA A930003A15 gene)
- Brcc3 (BRCA1/BRCA2-containing complex, subunit 3)
- Col9a1 (collagen, type IX, alpha 1)
- Pdp1 (pyruvate dehydrogenase phosphatase catalytic subunit 1)
- 4833418N02Rik (RIKEN cDNA 4833418N02 gene)
- Ssr3 (signal sequence receptor, gamma)
- Osbpl1a (oxysterol binding protein-like 1A)
- Tln1 (talin 1)
- Ndufa7 (NADH:ubiquinone oxidoreductase subunit A7)
- Acot11 (acyl-CoA thioesterase 11)
- Sel1l3 (sel-1 suppressor of lin-12-like 3 (C. elegans))
- Mid1ip1 (Mid1 interacting protein 1 (gastrulation specific G12-like (zebrafish)))
- Mpv17l2 (MPV17 mitochondrial membrane protein-like 2)
- Sntb1 (syntrophin, basic 1)
- Casq2 (calsequestrin 2)
- Tmem38b (transmembrane protein 38B)
- Gm10638 (predicted gene 10638)
- Scn3b (sodium channel, voltage-gated, type III, beta)
- Lrg1 (leucine-rich alpha-2-glycoprotein 1)
- Idh1 (isocitrate dehydrogenase 1 (NADP+), soluble)
- Kyat3 (kynurenine aminotransferase 3)
- Dtd2 (D-tyrosyl-tRNA deacylase 2)
- Hmgn5 (high-mobility group nucleosome binding domain 5)
- Prkd1 (protein kinase D1)
- Jade2 (jade family PHD finger 2)
- Ctps2 (cytidine 5'-triphosphate synthase 2)
- BC037032
- Zfp503 (zinc finger protein 503)
- Tmem86a (transmembrane protein 86A)
- Gas6 (growth arrest specific 6)
- Phf7 (PHD finger protein 7)
- Akap8 (A kinase anchor protein 8)
- Fkbp5 (FK506 binding protein 5)
- Gm43672
- Ech1 (enoyl coenzyme A hydratase 1, peroxisomal)
- Slc30a1 (solute carrier family 30 (zinc transporter), member 1)
- Hint3 (histidine triad nucleotide binding protein 3)
- Atcayos (ataxia, cerebellar, Cayman type, opposite strand)
- Ca14 (carbonic anhydrase 14)
- Cacnb1 (calcium channel, voltage-dependent, beta 1 subunit)
- Acot9 (acyl-CoA thioesterase 9)
- Ppp1r1a (protein phosphatase 1, regulatory inhibitor subunit 1A)
- Acot10 (acyl-CoA thioesterase 10)
- Gpt (glutamic pyruvic transaminase, soluble)
- 6430571L13Rik (RIKEN cDNA 6430571L13 gene)
- Abca1 (ATP-binding cassette, sub-family A member 1)
- Tbc1d7 (TBC1 domain family, member 7)
- Spns2 (SPNS lysolipid transporter 2, sphingosine-1-phosphate)
- Akt1 (Akt serine/threonine kinase 1)
- Usp46 (ubiquitin specific peptidase 46)
- Snta1 (syntrophin, acidic 1)
- Taf9b (TATA-box binding protein associated factor 9B)
- Pkd2l2 (polycystic kidney disease 2-like 2)
- Ginm1 (glycoprotein integral membrane 1)
- Ctxn3 (cortexin 3)
- Gm17690 (predicted gene, 17690)
- Gm43682
- Gnmt (glycine N-methyltransferase)
- Mrps31 (mitochondrial ribosomal protein S31)
- Tinf2 (Terf1 (TRF1)-interacting nuclear factor 2)
- Inmt (indolethylamine N-methyltransferase)
- 2610306M01Rik (RIKEN cDNA 2610306M01 gene)
- Nfu1 (NFU1 iron-sulfur cluster scaffold)
- Xpa (xeroderma pigmentosum, complementation group A)
- Traf3ip2 (TRAF3 interacting protein 2)
- Ndufaf4 (NADH:ubiquinone oxidoreductase complex assembly factor 4)
- Ca4 (carbonic anhydrase 4)
- Hsd17b10 (hydroxysteroid (17-beta) dehydrogenase 10)
- Gm11827 (predicted gene 11827)
- Selenbp1 (selenium binding protein 1)
- Pknox2 (Pbx/knotted 1 homeobox 2)
- Snrpd3 (small nuclear ribonucleoprotein D3)
- Sox9 (SRY (sex determining region Y)-box 9)
- Lingo3 (leucine rich repeat and Ig domain containing 3)
- Ppp1ca (protein phosphatase 1 catalytic subunit alpha)
- Sh3kbp1 (SH3-domain kinase binding protein 1)
- Sdhaf1 (succinate dehydrogenase complex assembly factor 1)
- Entrep1 (endosomal transmembrane epsin interactor 1)
- Commd3 (COMM domain containing 3)
- Map1lc3a (microtubule-associated protein 1 light chain 3 alpha)
- Gca (grancalcin)
- Gars1 (glycyl-tRNA synthetase 1)
- Ccdc141 (coiled-coil domain containing 141)
- Cirbp (cold inducible RNA binding protein)
- Tfdp2 (transcription factor Dp 2)
- 4833427F10Rik (RIKEN cDNA 4833427F10 gene)
- Fdft1 (farnesyl diphosphate farnesyl transferase 1)
- Egln3 (egl-9 family hypoxia-inducible factor 3)
- Dgat2 (diacylglycerol O-acyltransferase 2)
- Aqp4 (aquaporin 4)
- Myoz2 (myozenin 2)
- Exosc8 (exosome component 8)
- Rps20 (ribosomal protein S20)

Set: MGS1151 Murine PGC1a KO TA and EDL muscles calorie restricted diet v control GSE34773
Study: GSE34773
